CPC006 HT29 24H-BRD-K53414658-10.0
Homo sapiens, Enrichr library LINCS L1000 Chem Pert

Set type: genes differentially expressed after treatment with a drug or compound
Resource: https://clue.io/

Up-regulated or higher (99):
- ABCE1 (ATP binding cassette subfamily E member 1)
- ABR (ABR activator of RhoGEF and GTPase)
- ACTL7A (actin like 7A)
- ADH5 (alcohol dehydrogenase 5 (class III), chi polypeptide)
- ADSL (adenylosuccinate lyase)
- AFF1 (ALF transcription elongation factor 1)
- AGPAT3 (1-acylglycerol-3-phosphate O-acyltransferase 3)
- AGPAT4 (1-acylglycerol-3-phosphate O-acyltransferase 4)
- AKR1C2 (aldo-keto reductase family 1 member C2)
- ALDH1L1 (aldehyde dehydrogenase 1 family member L1)
- APOBEC3A (apolipoprotein B mRNA editing enzyme catalytic subunit 3A)
- ARHGAP26 (Rho GTPase activating protein 26)
- ARID4B (AT-rich interaction domain 4B)
- ASB4 (ankyrin repeat and SOCS box containing 4)
- ATP6V0E1 (ATPase H+ transporting V0 subunit e1)
- BAIAP3 (BAI1 associated protein 3)
- BEX4 (brain expressed X-linked 4)
- BTF3P11 (basic transcription factor 3 pseudogene 11)
- CALM3 (calmodulin 3)
- CASP1 (caspase 1)
- CASP6 (caspase 6)
- CD4 (CD4 molecule)
- CFAP68 (cilia and flagella associated protein 68)
- CHN1 (chimerin 1)
- CNPY2 (canopy FGF signaling regulator 2)
- COPS8 (COP9 signalosome subunit 8)
- CRKL (CRK like proto-oncogene, adaptor protein)
- CYP1A2 (cytochrome P450 family 1 subfamily A member 2)
- CYP2E1 (cytochrome P450 family 2 subfamily E member 1)
- DNMT3L (DNA methyltransferase 3 like)
- DPM3 (dolichyl-phosphate mannosyltransferase subunit 3, regulatory)
- DTL (denticleless E3 ubiquitin protein ligase adapter)
- DYNC1LI2 (dynein cytoplasmic 1 light intermediate chain 2)
- EI24 (EI24 autophagy associated transmembrane protein)
- ENPP1 (ectonucleotide pyrophosphatase/phosphodiesterase 1)
- ERC2-IT1 (ERC2 intronic transcript 1)
- FASTKD5 (FASTK mitochondrial RNA regulator 5)
- FUBP1 (far upstream element binding protein 1)
- GFI1 (growth factor independent 1 transcriptional repressor)
- GRK6 (G protein-coupled receptor kinase 6)
- GTF3C1 (general transcription factor IIIC subunit 1)
- H3C3 (H3 clustered histone 3)
- HLA-DMB (major histocompatibility complex, class II, DM beta)
- HLA-DRA (major histocompatibility complex, class II, DR alpha)
- HSPA1L (heat shock protein family A (Hsp70) member 1 like)
- HTR3A (5-hydroxytryptamine receptor 3A)
- IDUA (alpha-L-iduronidase)
- IFNGR1 (interferon gamma receptor 1)
- IFT122 (intraflagellar transport 122)
- IGF1R (insulin like growth factor 1 receptor)
- IL15 (interleukin 15)
- IL17RC (interleukin 17 receptor C)
- INVS (inversin)
- ITSN1 (intersectin 1)
- KAZALD1 (Kazal type serine peptidase inhibitor domain 1)
- KBTBD11 (kelch repeat and BTB domain containing 11)
- KDM4A (lysine demethylase 4A)
- L1CAM (L1 cell adhesion molecule)
- LRCH1 (leucine rich repeats and calponin homology domain containing 1)
- MPC2 (mitochondrial pyruvate carrier 2)
- MYDGF (myeloid derived growth factor)
- NEU2 (neuraminidase 2)
- NR2F6 (nuclear receptor subfamily 2 group F member 6)
- NR4A3 (nuclear receptor subfamily 4 group A member 3)
- ODR4 (odr-4 GPCR localization factor homolog)
- OR10J1 (olfactory receptor family 10 subfamily J member 1)
- PHKA1 (phosphorylase kinase regulatory subunit alpha 1)
- PLSCR2 (phospholipid scramblase 2)
- PLXNA1 (plexin A1)
- PPP1R14B (protein phosphatase 1 regulatory inhibitor subunit 14B)
- PPP1R14D (protein phosphatase 1 regulatory inhibitor subunit 14D)
- PPP2R5D (protein phosphatase 2 regulatory subunit B'delta)
- PROS1 (protein S)
- PSMA2 (proteasome 20S subunit alpha 2)
- PTK2B (protein tyrosine kinase 2 beta)
- RFC5 (replication factor C subunit 5)
- RFX1 (regulatory factor X1)
- RIMS2 (regulating synaptic membrane exocytosis 2)
- RNF34 (ring finger protein 34)
- RPL18 (ribosomal protein L18)
- SGF29 (SAGA complex associated factor 29)
- SIGLEC8 (sialic acid binding Ig like lectin 8)
- SKIC2 (SKI2 subunit of superkiller complex)
- SLC29A1 (solute carrier family 29 member 1 (Augustine blood group))
- SLC3A2 (solute carrier family 3 member 2)
- SNCA (synuclein alpha)
- SPINK2 (serine peptidase inhibitor Kazal type 2)
- SSTR3 (somatostatin receptor 3)
- TADA3 (transcriptional adaptor 3)
- TCF21 (transcription factor 21)
- TCHH (trichohyalin)
- TCP11L1 (t-complex 11 like 1)
- TCTA (T cell leukemia translocation altered)
- THRA (thyroid hormone receptor alpha)
- TMEM230 (transmembrane protein 230)
- TRIM13 (tripartite motif containing 13)
- TRPM3 (transient receptor potential cation channel subfamily M member 3)
- WSB1 (WD repeat and SOCS box containing 1)
- ZNF821 (zinc finger protein 821)

Down-regulated or lower (68):
- ABCA5 (ATP binding cassette subfamily A member 5)
- ADCK2 (aarF domain containing kinase 2)
- ALOX15B (arachidonate 15-lipoxygenase type B)
- AMPD1 (adenosine monophosphate deaminase 1)
- AMPD2 (adenosine monophosphate deaminase 2)
- APEH (acylaminoacyl-peptide hydrolase)
- AQP1 (aquaporin 1 (Colton blood group))
- ARHGAP25 (Rho GTPase activating protein 25)
- ARHGEF2 (Rho/Rac guanine nucleotide exchange factor 2)
- ARIH2 (ariadne RBR E3 ubiquitin protein ligase 2)
- ASB1 (ankyrin repeat and SOCS box containing 1)
- ASIC2 (acid sensing ion channel subunit 2)
- ASMT (acetylserotonin O-methyltransferase)
- ATF4 (activating transcription factor 4)
- ATXN7L1 (ataxin 7 like 1)
- AURKA (aurora kinase A)
- BCLAF1 (BCL2 associated transcription factor 1)
- BGN (biglycan)
- BHLHE40 (basic helix-loop-helix family member e40)
- BLCAP (BLCAP apoptosis inducing factor)
- BMP1 (bone morphogenetic protein 1)
- CARMIL1 (capping protein regulator and myosin 1 linker 1)
- CCL19 (C-C motif chemokine ligand 19)
- CCL5 (C-C motif chemokine ligand 5)
- CCND3 (cyclin D3)
- CDC40 (cell division cycle 40)
- CEP83 (centrosomal protein 83)
- CHD7 (chromodomain helicase DNA binding protein 7)
- CHST3 (carbohydrate sulfotransferase 3)
- CPS1 (carbamoyl-phosphate synthase 1)
- CPS1-IT1 (CPS1 intronic transcript 1)
- CRYAB (crystallin alpha B)
- CYP3A43 (cytochrome P450 family 3 subfamily A member 43)
- DAXX (death domain associated protein)
- DBH (dopamine beta-hydroxylase)
- DDIT4 (DNA damage inducible transcript 4)
- DNAI2 (dynein axonemal intermediate chain 2)
- DNTTIP2 (deoxynucleotidyltransferase terminal interacting protein 2)
- DOT1L (DOT1 like histone lysine methyltransferase)
- DPP6 (dipeptidyl peptidase like 6)
- EED (embryonic ectoderm development)
- EHMT1 (euchromatic histone lysine methyltransferase 1)
- ELF5 (E74 like ETS transcription factor 5)
- FAM149B1 (family with sequence similarity 149 member B1)
- FAM215A (family with sequence similarity 215 member A)
- FBXO9 (F-box protein 9)
- FERMT2 (FERM domain containing kindlin 2)
- FGF5 (fibroblast growth factor 5)
- FIRRM (FIGNL1 interacting regulator of recombination and mitosis)
- FOXG1 (forkhead box G1)
- GNPDA1 (glucosamine-6-phosphate deaminase 1)
- GOSR1 (golgi SNAP receptor complex member 1)
- GPR22 (G protein-coupled receptor 22)
- GPX7 (glutathione peroxidase 7)
- GTPBP4 (GTP binding protein 4)
- H2AC16 (H2A clustered histone 16)
- HCG4B (HLA complex group 4B)
- HCN2 (hyperpolarization activated cyclic nucleotide gated potassium and sodium channel 2)
- HEMK1 (HemK methyltransferase 1, mitochondrial release factors N(5)-glutamine)
- HLA-DQB1 (major histocompatibility complex, class II, DQ beta 1)
- IFNA2 (interferon alpha 2)
- IKBKB (inhibitor of nuclear factor kappa B kinase subunit beta)
- NOS3 (nitric oxide synthase 3)
- SH3BP5 (SH3 domain binding protein 5)
- SLC37A4 (solute carrier family 37 member 4)
- SMC4 (structural maintenance of chromosomes 4)
- TIMM17B (translocase of inner mitochondrial membrane 17B)
- URI1 (URI1 prefoldin like chaperone)
